Organism: Homo sapiens
Source: Enrichr library LINCS L1000 Chem Pert
Set type: genes differentially expressed after treatment with a drug or compound
Resource: https://clue.io/

Up-regulated or higher (40):
ABHD6, ACO2, ADH5, ADM, AMDHD2, ASCL1, ATF1, ATG9A, ATP6V0A2, AURKA, CA4, CCDC144A, CCHCR1, CDKN2D, CEP76, CPD, CREB3L1, CRYZ, DIPK2B, DNAI2, DSP, DTWD1, DTX2, ELK4, FZD3,
GCLC, GHR, HAX1, HDAC6, HNRNPH3, INTS3, KNL1, NFATC3, NOS3, PLCE1, PNMA2, PPP1R17, RANBP9, SNHG20, STIMATE

Down-regulated or lower (28):
- ANKRD27 (ankyrin repeat domain 27)
- ANXA5 (annexin A5)
- ARMC8 (armadillo repeat containing 8)
- ASB1 (ankyrin repeat and SOCS box containing 1)
- ATP5MJ (ATP synthase membrane subunit j)
- BABAM2 (BRISC and BRCA1 A complex member 2)
- BOP1 (BOP1 ribosomal biogenesis factor)
- BTN3A1 (butyrophilin subfamily 3 member A1)
- CD86 (CD86 molecule)
- CHD7 (chromodomain helicase DNA binding protein 7)
- CHD8 (chromodomain helicase DNA binding protein 8)
- COCH (cochlin)
- DAXX (death domain associated protein)
- DMP1 (dentin matrix acidic phosphoprotein 1)
- EGFR (epidermal growth factor receptor)
- ENOPH1 (enolase-phosphatase 1)
- GATA3 (GATA binding protein 3)
- GPR25 (G protein-coupled receptor 25)
- HROB (homologous recombination factor with OB-fold)
- ICAM1 (intercellular adhesion molecule 1)
- MAPKAPK2 (MAPK activated protein kinase 2)
- NOP14-AS1 (NOP14 antisense RNA 1)
- ODR4 (odr-4 GPCR localization factor homolog)
- OXCT1 (3-oxoacid CoA-transferase 1)
- P4HA2 (prolyl 4-hydroxylase subunit alpha 2)
- PAFAH1B3 (platelet activating factor acetylhydrolase 1b catalytic subunit 3)
- PRUNE1 (prune exopolyphosphatase 1)
- RPN1 (ribophorin I)

Gene set: CPC006 PC3 24H-BRD-K02113016-44.4
